Organism: Homo sapiens
Source: Enrichr library LINCS L1000 Chem Pert
Set type: genes differentially expressed after treatment with a drug or compound
Resource: https://clue.io/

Up-regulated or higher (105):
NBR1, LEFTY1, ACTN1, PDZK1IP1, SERINC5, NRIP1, AOC1, IFI6, NAV2, MAOA, CFB, ANXA4, OLFM4, SERPINB9, TCN1, RFX5, DIAPH2, LRBA, PROM1, TXNIP, SPINK1, PRR15L, ATRX, CP, F13A1,
PBXIP1, GABRP, TOX, NDRG1, SLC35D2, ST6GALNAC2, MT1X, PLCB1, IDH1, RAB40B, MGST3, CDH1, SOX4, HNMT, ERBB2, INPP4B, PRAME, ORAI3, CCNG2, LCN2, LYN, SERPINA1, TST, QPRT, TPP1,
TNFSF10, PLAC8, PTPRK, LY75, WFDC2, FOXO4, MTSS1, PROS1, AMDHD2, NFE2L1, SH3YL1, GSN, SERPINE1, IFITM1, BEX1, SESN1, SH3BGRL, CD44, PBLD, GOLPH3L, TXNL4B, RNASET2, S100A11, SEL1L3, FAXDC2,
MSRB2, PIK3IP1, CTSH, ABLIM1, SAT1, RPL31, MX2, BTG1, CLDN3, SLC3A1, COX6C, CTSB, PYCARD, TACSTD2, REG1A, SCD5, LGMN, MVP, VDAC1, GOLGA8H, ALDH2, ERBB3, ASAH1, PEBP1, POLR1D,
PLEKHB1, COQ8A, PLCB4, ZMYM2, PRUNE2

Down-regulated or lower (87):
- TYMS (thymidylate synthetase)
- CCNA2 (cyclin A2)
- COL1A2 (collagen type I alpha 2 chain)
- CAVIN1 (caveolae associated protein 1)
- MAPK13 (mitogen-activated protein kinase 13)
- TUBB2A (tubulin beta 2A class IIa)
- MAL (mal, T cell differentiation protein (MAL blood group))
- PPP2R5E (protein phosphatase 2 regulatory subunit B'epsilon)
- TSPAN4 (tetraspanin 4)
- CAV1 (caveolin 1)
- AREG (amphiregulin)
- FBN1 (fibrillin 1)
- EFEMP1 (EGF-like fibulin extracellular matrix protein 1)
- ATAD2 (ATPase family AAA domain containing 2)
- GINS2 (GINS complex subunit 2)
- CCNE2 (cyclin E2)
- SCGB2A2 (secretoglobin family 2A member 2)
- MCM2 (minichromosome maintenance complex component 2)
- PCNA (proliferating cell nuclear antigen)
- UCHL1 (ubiquitin C-terminal hydrolase L1)
- TCF4 (transcription factor 4)
- COL5A1 (collagen type V alpha 1 chain)
- HPRT1 (hypoxanthine phosphoribosyltransferase 1)
- FLG (filaggrin)
- ANP32A (acidic nuclear phosphoprotein 32 family member A)
- EAPP (E2F associated phosphoprotein)
- EGR1 (early growth response 1)
- ZWINT (ZW10 interacting kinetochore protein)
- YWHAE (tyrosine 3-monooxygenase/tryptophan 5-monooxygenase activation protein epsilon)
- RRM2 (ribonucleotide reductase regulatory subunit M2)
- ERH (ERH mRNA splicing and mitosis factor)
- TMPO (thymopoietin)
- FADS3 (fatty acid desaturase 3)
- MCM7 (minichromosome maintenance complex component 7)
- CENPU (centromere protein U)
- COL6A1 (collagen type VI alpha 1 chain)
- LPAR1 (lysophosphatidic acid receptor 1)
- CHORDC1 (cysteine and histidine rich domain containing 1)
- HSPA8 (heat shock protein family A (Hsp70) member 8)
- TMEM45A (transmembrane protein 45A)
- BTG3 (BTG anti-proliferation factor 3)
- CYB5A (cytochrome b5 type A)
- ELOVL5 (ELOVL fatty acid elongase 5)
- MCM5 (minichromosome maintenance complex component 5)
- YKT6 (YKT6 vesicular SNARE protein)
- DTL (denticleless E3 ubiquitin protein ligase adapter)
- MCM10 (minichromosome maintenance 10 replication initiation factor)
- FEN1 (flap structure-specific endonuclease 1)
- CDC6 (cell division cycle 6)
- NRN1 (neuritin 1)
- LHFPL6 (LHFPL tetraspan subfamily member 6)
- POLE2 (DNA polymerase epsilon 2, accessory subunit)
- ODC1 (ornithine decarboxylase 1)
- WARS1 (tryptophanyl-tRNA synthetase 1)
- COL3A1 (collagen type III alpha 1 chain)
- CDC42 (cell division cycle 42)
- TNC (tenascin C)
- CDC25A (cell division cycle 25A)
- CXCL9 (C-X-C motif chemokine ligand 9)
- NOP56 (NOP56 ribonucleoprotein)
- GJA1 (gap junction protein alpha 1)
- EIF5A (eukaryotic translation initiation factor 5A)
- SGCB (sarcoglycan beta)
- DUSP2 (dual specificity phosphatase 2)
- LUM (lumican)
- CCN1 (cellular communication network factor 1)
- MCM6 (minichromosome maintenance complex component 6)
- UBE2S (ubiquitin conjugating enzyme E2 S)
- SNRPB (small nuclear ribonucleoprotein polypeptides B and B1)
- COL1A1 (collagen type I alpha 1 chain)
- TNFAIP6 (TNF alpha induced protein 6)
- SPINK5 (serine peptidase inhibitor Kazal type 5)
- TRA2B (transformer 2 beta homolog)
- GAL (galanin and GMAP prepropeptide)
- RANBP1 (RAN binding protein 1)
- EIF2S1 (eukaryotic translation initiation factor 2 subunit alpha)
- H2AX (H2A.X variant histone)
- COL6A2 (collagen type VI alpha 2 chain)
- HSPA6 (heat shock protein family A (Hsp70) member 6)
- PTGES (prostaglandin E synthase)
- CD52 (CD52 molecule)
- NR3C1 (nuclear receptor subfamily 3 group C member 1)
- DCN (decorin)
- SRM (spermidine synthase)
- EZH2 (enhancer of zeste 2 polycomb repressive complex 2 subunit)
- FOSL1 (FOS like 1, AP-1 transcription factor subunit)
- CDK1 (cyclin dependent kinase 1)

Set: LJP005 HT29 24H-dasatinib-1.11
